Organism: Homo sapiens
Source: Enrichr library LINCS L1000 Chem Pert Consensus Sigs
Set type: genes differentially expressed after treatment with a drug or compound
Resource: https://maayanlab.cloud/sigcom-lincs/#/Download

Up-regulated or higher (244):
HSPB8, PLA2G2A, YPEL5, CEACAM6, NUDT9, MEIS2, G6PD, PTGIS, CDC42EP3, GALNT14, LTB, NPY, CAND2, CAP2, ABCC4, PLAC8, CNPY3, FOXF1, NR3C1, CSRP2, ERGIC2, VPREB3, ALDH3A1, MET, SNAPC5,
MFF, AKR1C2, RYR1, IDO1, RNH1, GPNMB, ALDH1A1, AKR1C1, GNAS, SFTPC, SCGB2A2, SERPINA3, TSC22D2, IL7R, RNF167, TXNRD1, TSPAN8, REEP1, OSBPL11, CHEK1, MEA1, RPS6KA3, PTPRD, SLIT2, HAPLN1,
TPM2, LMAN2L, KCTD12, PTPRM, CHAC1, IL13RA2, GCLC, STOM, FCER1A, RND3, CAV1, DNAJA3, PGD, LY96, ZFP36L1, PTX3, KEAP1, HACD1, ITGA4, MYOF, IPO13, TGM2, CDK6, ADM, MALL,
TNFSF10, PFN2, TLR4, GSTA4, IMPA2, IGFBP2, TXNDC9, SLC7A7, SYCP2, SAR1B, CAV2, GPC3, LUM, NQO1, HSD17B6, FGF2, TCL1A, PLAAT3, G0S2, PLIN1, NAV3, HLA-DPB1, SRC, COX6B1, AKAP12,
SPOCK1, SYNM, SFTPB, CDH2, PLAAT4, HMOX1, FBXL5, RIPOR2, SULF1, FYB1, CD27, AKR1B1, CXCL1, ME1, RCAN1, AZGP1, SLC7A11, TPBG, IFI16, DPYD, EEF1A2, IGLL1, ACTN2, SC5D, SFTPA2,
MYL6B, GULP1, TFPI2, EFEMP1, CUX1, ZEB1, MS4A1, ALDH3A2, IL6, UGDH, ADAM19, TNC, PLIN2, ACTC1, AQP3, NKX3-1, DST, CCR2, CD2, MAP2K4, PENK, ALDH1A3, LDHB, POPDC3, PPP1R3C,
CD52, CKAP4, AUTS2, TMEM126B, TNFRSF11B, SCRG1, GFRA1, PCOLCE2, SLC3A1, NMT2, YIPF5, POLR2I, AP1S2, CASP2, ALDH2, HDDC2, TBC1D9, HS3ST3A1, TSPAN13, ALOX5, PPP2R3A, KRCC1, PLOD2, UCHL1, ACOX2,
COA3, DKK1, LPAR1, RIT1, PPP1R1A, UNC50, SLC1A1, MGP, SFTPD, CYB5R2, CCL19, PDHX, GIMAP4, NGRN, SORBS1, EIF2S3, RAG1, TNFAIP8, STK39, ADIPOQ, PDLIM5, CYP4F3, TMSB15A, KANK1, IL6ST,
PLBD1, TSPAN6, GALNT7, INPP4B, CA12, FHL1, CSF2RB, TFPI, CPVL, NDNF, MAN2A1, SOX11, WWTR1, GRB14, ENAH, DES, DHRS3, BAG2, AOC3, LEF1, GPATCH8, RETREG1, VPS28, RCN1, LAMP3,
IL18, GPX3, MYH11, DGKA, RAB23, RASGRP1, NDUFB3, TRIM16, CRYAB, SLC4A4, GEM, SRPRB, AKR1C3, AMACR, DIXDC1, NQO2, TPD52L1, GBE1, AKR1B10

Down-regulated or lower (247):
ABAT, ABCD3, ACOT7, ACTA2, ADAM28, ADAM8, ADD3, AGRN, AHR, ALDH3B2, ALOX15B, ANO1, AREG, ARFGEF2, ARHGEF40, ARL6IP1, ARMCX1, ARNT2, ASCL1, ASPN, AZIN1, BATF, BHLHE41, BIRC2, BSDC1,
C2CD5, C3, CAMK2N1, CCNA1, CD248, CD55, CDH1, CDH11, CLDN10, CLTB, COL10A1, COL11A1, COL15A1, CPA3, CPE, CPNE1, CREB3L2, CRIP1, CSRP1, CTDSPL, CTNNB1, CTSK, CUTA, DDIT4, DGKZ,
DHRS2, DLK1, DNAJB1, DNAJC6, DTX4, DUSP10, EHF, EIF3D, ENC1, ENO1, ENOPH1, ENPP1, EPCAM, FABP7, FBXO2, FCGBP, FDFT1, FDXR, FGF1, FLT3, G3BP1, GAB2, GABRP, GALNT3, GAS1,
GGA3, GMDS, GMFB, GNA15, GNAQ, GOLGA8H, GPM6B, GRB7, GSDMB, HEPH, HLF, HMGCS1, HS3ST2, HSD17B11, HSD17B2, HSPA8, HTRA1, IER5, IFI27, IFI6, IGSF1, IL17RB, IMPDH2, INHBA, INHBB,
ISG15, ISOC1, ITM2A, ITM2C, JAG1, JPT1, KIF13B, KIF1A, KIF1B, KIF3A, KLF6, KLHL21, KLK10, KLK5, KLK6, KLK7, KPNA2, KRT14, KRT17, KRT7, L1CAM, LAPTM4B, LASP1, LGALS1, LGR4,
LLGL2, LRRC15, LYN, MAGEA3, MAGEA6, MAP7, MAPK13, MARCKSL1, MATN2, MCAM, MCF2L, MCM4, MCOLN1, MED24, MICAL2, MT1H, MT1X, MTA1, NAP1L2, NCALD, NELL2, NFATC3, NID2, NOTCH1, NPIPB3,
NPTX2, NTRK2, NUP85, OLFML2A, OLFML2B, PANK3, PAQR6, PDGFD, PDGFRB, PDGFRL, PDZD2, PEG10, PEG3, PHGDH, PHLDA1, PIP5K1B, PLAU, PLXNA1, PLXNC1, PNMA8A, POLG2, PPIF, PPOX, PROM1, PRR14,
PTCH1, PTN, PWP1, QPRT, RAB11FIP1, RABGGTB, RAP1GAP2, RAP2A, RAPGEF5, RBP1, RGCC, RIMBP2, RIOX2, RNASE1, RNASET2, RNF128, RRBP1, RSAD1, RTN3, RUNX3, SCAND1, SDC2, SDC4, SELENOP, SERPINA1,
SERPINI1, SFRP4, SIK1, SLC12A2, SLC25A38, SLC25A5, SLC39A14, SLC39A8, SLC75A1, SLPI, SNAI2, SOX10, SPAG1, SPATA2L, ST3GAL5, STAR, STEAP3, STUB1, SYNGR3, TAF1D, TASP1, TCN1, TFRC, THBS1, THBS2,
THY1, TMEM176A, TNS3, TOX3, TPPP3, TSPAN4, TTYH1, TUBA4A, TXLNA, UBE3C, UTP14A, UTP18, VNN1, VSNL1, VTCN1, WASF2, WDR6, WT1, WWC1, ZBED2, ZNF331, ZNF586

Set: KU-C103671
